Palmatine (chloride)_HCT15
Homo sapiens, Harmonizome dataset Tahoe Therapeutics Tahoe 100M Perturbation Atlas

Palmatine (chloride) perturbation in HCT15 cell line (Tahoe Therapeutics)

Set type: drug perturbation
Association: gene-drug perturbation associations by differential expression of gene following drug perturbation
Measurement: gene expression by RNA-seq

Increased expression (100):
- FAT1 (FAT atypical cadherin 1)
- HNRNPA2B1 (heterogeneous nuclear ribonucleoprotein A2/B1)
- HSP90AA1 (heat shock protein 90 alpha family class A member 1)
- IMMP2L (inner mitochondrial membrane peptidase subunit 2)
- HSP90B1 (heat shock protein 90 beta family member 1)
- GAPDH (glyceraldehyde-3-phosphate dehydrogenase)
- TENM3 (teneurin transmembrane protein 3)
- APLP2 (amyloid beta precursor like protein 2)
- RRM2 (ribonucleotide reductase regulatory subunit M2)
- PCBP2 (poly(rC) binding protein 2)
- INTS6 (integrator complex subunit 6)
- PRKDC (protein kinase, DNA-activated, catalytic subunit)
- ZSWIM6 (zinc finger SWIM-type containing 6)
- WWOX (WW domain containing oxidoreductase)
- SMYD3 (SET and MYND domain containing 3)
- SPTAN1 (spectrin alpha, non-erythrocytic 1)
- CRIM1 (cysteine rich transmembrane BMP regulator 1)
- CEMIP2 (cell migration inducing hyaluronidase 2)
- FHIT (fragile histidine triad diadenosine triphosphatase)
- AGAP1 (ArfGAP with GTPase domain, ankyrin repeat and PH domain 1)
- HSPA5 (heat shock protein family A (Hsp70) member 5)
- SIPA1L1 (signal induced proliferation associated 1 like 1)
- RAB7A (RAB7A, member RAS oncogene family)
- FLNA (filamin A)
- CANX (calnexin)
- SFPQ (splicing factor proline and glutamine rich)
- TXNRD1 (thioredoxin reductase 1)
- RAD51B (RAD51 paralog B)
- DNAJC5 (DnaJ heat shock protein family (Hsp40) member C5)
- VCL (vinculin)
- DIAPH3 (diaphanous related formin 3)
- TPI1 (triosephosphate isomerase 1)
- DDX5 (DEAD-box helicase 5)
- ARHGEF12 (Rho guanine nucleotide exchange factor 12)
- ITGB1 (integrin subunit beta 1)
- BNIP3L (BCL2 interacting protein 3 like)
- TRAPPC9 (trafficking protein particle complex subunit 9)
- DNAJA1 (DnaJ heat shock protein family (Hsp40) member A1)
- POLR2A (RNA polymerase II subunit A)
- ATXN1 (ataxin 1)
- DDX3X (DEAD-box helicase 3 X-linked)
- DYNC1H1 (dynein cytoplasmic 1 heavy chain 1)
- SGMS2 (sphingomyelin synthase 2)
- LRBA (LPS responsive beige-like anchor protein)
- TRA2B (transformer 2 beta homolog)
- ARID1B (AT-rich interaction domain 1B)
- MCL1 (MCL1 apoptosis regulator, BCL2 family member)
- DSCAM (DS cell adhesion molecule)
- GPHN (gephyrin)
- EXT1 (exostosin glycosyltransferase 1)
- SMC4 (structural maintenance of chromosomes 4)
- TPM3 (tropomyosin 3)
- KDM4C (lysine demethylase 4C)
- EIF4G3 (eukaryotic translation initiation factor 4 gamma 3)
- TEAD1 (TEA domain transcription factor 1)
- STAT1 (signal transducer and activator of transcription 1)
- CSNK1A1 (casein kinase 1 alpha 1)
- ATAD2 (ATPase family AAA domain containing 2)
- EXOC6B (exocyst complex component 6B)
- DOCK5 (dedicator of cytokinesis 5)
- TJP1 (tight junction protein 1)
- SAMD4A (sterile alpha motif domain containing 4A)
- YBX1 (Y-box binding protein 1)
- FUS (FUS DNA/RNA binding protein)
- TBC1D5 (TBC1 domain family member 5)
- HSPA8 (heat shock protein family A (Hsp70) member 8)
- PRELID2 (PRELI domain containing 2)
- ACTR2 (actin related protein 2)
- BTAF1 (B-TFIID TATA-box binding protein associated factor 1)
- ZC3HAV1 (zinc finger CCCH-type containing, antiviral 1)
- SLC12A2 (solute carrier family 12 member 2)
- YWHAE (tyrosine 3-monooxygenase/tryptophan 5-monooxygenase activation protein epsilon)
- POTEF (POTE ankyrin domain family member F)
- WNK1 (WNK lysine deficient protein kinase 1)
- NUFIP2 (nuclear FMR1 interacting protein 2)
- LARGE1 (LARGE xylosyl- and glucuronyltransferase 1)
- CTNNA1 (catenin alpha 1)
- EIF4G2 (eukaryotic translation initiation factor 4 gamma 2)
- DIAPH1 (diaphanous related formin 1)
- WWC1 (WW and C2 domain containing 1)
- MKI67 (marker of proliferation Ki-67)
- MYH9 (myosin heavy chain 9)
- EHMT1 (euchromatic histone lysine methyltransferase 1)
- SMG1 (SMG1 nonsense mediated mRNA decay associated PI3K related kinase)
- HNRNPM (heterogeneous nuclear ribonucleoprotein M)
- CEP128 (centrosomal protein 128)
- ANXA2 (annexin A2)
- PPP6R3 (protein phosphatase 6 regulatory subunit 3)
- HSP90AB1 (heat shock protein 90 alpha family class B member 1)
- PTPRK (protein tyrosine phosphatase receptor type K)
- TRIP12 (thyroid hormone receptor interactor 12)
- PDLIM5 (PDZ and LIM domain 5)
- SUMF1 (sulfatase modifying factor 1)
- KTN1 (kinectin 1)
- TMTC2 (transmembrane O-mannosyltransferase targeting cadherins 2)
- ANK3 (ankyrin 3)
- ZFAND3 (zinc finger AN1-type containing 3)
- PDIA4 (protein disulfide isomerase family A member 4)
- VPS13B (vacuolar protein sorting 13 homolog B)
- PTK2 (protein tyrosine kinase 2)

Decreased expression (100):
NDRG1, TMSB10, ERRFI1, TPT1, PTMA, AHNAK, RPS6, RPL35A, ZNF292, ERO1A, TBC1D22A, MXI1, NPEPPS, SCD, S100A6, RPL4, RPL34, HMGA1, GBE1, HMGA2, TPM4, BACE2, RPL26, SLC25A37, RPS27A,
RSL1D1, RPL37A, HLA-A, RPS19, POFUT4, P4HA1, PFKFB3, RBM25, CDCP1, KDM7A, SLC2A3, ITGB4, RPS25, ESYT2, PGK1, VEGFA, SLC25A36, CCND1, SERINC5, FTL, SERPINB1, RPS16, HLA-B, FAM117B, PLAUR,
PAN3, KLF6, CD2AP, RPL8, FBXL2, LOC112694756, SCARB1, RPL32, UBC, PHLDB2, RPS8, GOLGA4, RPL5, GNPDA1, HOOK2, RAB5A, RPL37, NPM1, PHLDA1, DDX17, IFITM3, FAM114A1, EEF2, DOCK6, RPL31,
RACK1, ASTN2, RPS17, FHIP1A, WASF2, ZNF395, RPS24, PERP, CCT8, RPL7A, HLA-E, CACNB4, HMGB1, PKM, PRAG1, RPLP0, RPLP2, YEATS2, SINHCAF, RPL36A, TOMM20, PKP2, RPL38, FLNB, RBPJ
